Organism: Homo sapiens
Source: Enrichr library LINCS L1000 Chem Pert
Set type: genes differentially expressed after treatment with a drug or compound
Resource: https://clue.io/

Up-regulated or higher (132):
- AAMDC (adipogenesis associated Mth938 domain containing)
- ABCG1 (ATP binding cassette subfamily G member 1)
- ADH1B (alcohol dehydrogenase 1B (class I), beta polypeptide)
- AGT (angiotensinogen)
- AKAP9 (A-kinase anchoring protein 9)
- ALDH5A1 (aldehyde dehydrogenase 5 family member A1)
- ALOX5AP (arachidonate 5-lipoxygenase activating protein)
- ANKRD36B (ankyrin repeat domain 36B)
- AQP9 (aquaporin 9)
- ASNS (asparagine synthetase (glutamine-hydrolyzing))
- ASPN (asporin)
- ATP2B1 (ATPase plasma membrane Ca2+ transporting 1)
- ATP2B4 (ATPase plasma membrane Ca2+ transporting 4)
- BCHE (butyrylcholinesterase)
- BSG (basigin (Ok blood group))
- C5AR1 (complement C5a receptor 1)
- CALD1 (caldesmon 1)
- CCL20 (C-C motif chemokine ligand 20)
- CCN2 (cellular communication network factor 2)
- CERS6 (ceramide synthase 6)
- CETN2 (centrin 2)
- CFB (complement factor B)
- CHI3L1 (chitinase 3 like 1)
- CKAP4 (cytoskeleton associated protein 4)
- CKB (creatine kinase B)
- COL11A1 (collagen type XI alpha 1 chain)
- COL4A5 (collagen type IV alpha 5 chain)
- COL5A2 (collagen type V alpha 2 chain)
- CPD (carboxypeptidase D)
- CPE (carboxypeptidase E)
- CTSB (cathepsin B)
- CXCL8 (C-X-C motif chemokine ligand 8)
- CYBB (cytochrome b-245 beta chain)
- CYP51A1 (cytochrome P450 family 51 subfamily A member 1)
- EGR1 (early growth response 1)
- ENO2 (enolase 2)
- ENPP2 (ectonucleotide pyrophosphatase/phosphodiesterase 2)
- ESR1 (estrogen receptor 1)
- F13A1 (coagulation factor XIII A chain)
- FABP4 (fatty acid binding protein 4)
- FAM13A (family with sequence similarity 13 member A)
- FAM8A1 (family with sequence similarity 8 member A1)
- FCER1G (Fc epsilon receptor Ig)
- FCHSD2 (FCH and double SH3 domains 2)
- FHL1 (four and a half LIM domains 1)
- FOLR1 (folate receptor alpha)
- FPR1 (formyl peptide receptor 1)
- FRY (FRY microtubule binding protein)
- G0S2 (G0/G1 switch 2)
- GLUL (glutamate-ammonia ligase)
- GNB5 (G protein subunit beta 5)
- GOLGA8A (golgin A8 family member A)
- GOLGA8B (golgin A8 family member B)
- GPM6A (glycoprotein M6A)
- GPNMB (glycoprotein nmb)
- GPX3 (glutathione peroxidase 3)
- GUK1 (guanylate kinase 1)
- GUSBP3 (GUSB pseudogene 3)
- H2BC5 (H2B clustered histone 5)
- HCLS1 (hematopoietic cell-specific Lyn substrate 1)
- HGF (hepatocyte growth factor)
- HP (haptoglobin)
- ID4 (inhibitor of DNA binding 4)
- IDS (iduronate 2-sulfatase)
- IFI44L (interferon induced protein 44 like)
- IFITM1 (interferon induced transmembrane protein 1)
- IFITM2 (interferon induced transmembrane protein 2)
- IFRD2 (interferon related developmental regulator 2)
- IGFBP3 (insulin like growth factor binding protein 3)
- LAPTM5 (lysosomal protein transmembrane 5)
- LBH (LBH regulator of Wnt signaling pathway)
- LDOC1 (LDOC1 regulator of NFKB signaling)
- LOC100272216
- LOX (lysyl oxidase)
- LYN (LYN proto-oncogene, Src family tyrosine kinase)
- MDFIC (MyoD family inhibitor domain containing)
- ME1 (malic enzyme 1)
- MLLT11 (MLLT11 transcription factor 7 cofactor)
- MXRA5 (matrix remodeling associated 5)
- MXRA7 (matrix remodeling associated 7)
- MYO6 (myosin VI)
- NDFIP1 (Nedd4 family interacting protein 1)
- NEFL (neurofilament light chain)
- NME4 (NME/NM23 nucleoside diphosphate kinase 4)
- NPIPB3 (nuclear pore complex interacting protein family member B3)
- NRCAM (neuronal cell adhesion molecule)
- NREP (neuronal regeneration related protein)
- P4HA1 (prolyl 4-hydroxylase subunit alpha 1)
- PALLD (palladin, cytoskeletal associated protein)
- PGGHG (protein-glucosylgalactosylhydroxylysine glucosidase)
- PLVAP (plasmalemma vesicle associated protein)
- PTN (pleiotrophin)
- RAMP1 (receptor activity modifying protein 1)
- RARRES2 (retinoic acid receptor responder 2)
- RBP1 (retinol binding protein 1)
- RBP4 (retinol binding protein 4)
- REEP5 (receptor accessory protein 5)
- RGCC (regulator of cell cycle)
- RORA (RAR related orphan receptor A)
- RPL31 (ribosomal protein L31)
- SCARB2 (scavenger receptor class B member 2)
- SCG5 (secretogranin V)
- SDC2 (syndecan 2)
- SELENOP (selenoprotein P)
- SEMA3A (semaphorin 3A)
- SERPINA5 (serpin family A member 5)
- SERPINF1 (serpin family F member 1)
- SERPING1 (serpin family G member 1)
- SH3BGRL (SH3 domain binding glutamate rich protein like)
- SLC39A6 (solute carrier family 39 member 6)
- SPON1 (spondin 1)
- SRPRA (SRP receptor subunit alpha)
- SSR3 (signal sequence receptor subunit 3)
- SSR4 (signal sequence receptor subunit 4)
- STC1 (stanniocalcin 1)
- STK38L (serine/threonine kinase 38 like)
- SULF1 (sulfatase 1)
- SYBU (syntabulin)
- TAGLN (transgelin)
- TCF4 (transcription factor 4)
- THY1 (Thy-1 cell surface antigen)
- TIMP3 (TIMP metallopeptidase inhibitor 3)
- TMEM259 (transmembrane protein 259)
- TNC (tenascin C)
- TNNT1 (troponin T1, slow skeletal type)
- TPM4 (tropomyosin 4)
- TPP1 (tripeptidyl peptidase 1)
- TUSC3 (tumor suppressor candidate 3)
- TYROBP (transmembrane immune signaling adaptor TYROBP)
- VEGFA (vascular endothelial growth factor A)
- XAF1 (XIAP associated factor 1)
- XIST (X inactive specific transcript)

Down-regulated or lower (124):
ABCF3 ABL1 ADGRG6 AKR1B1 AKR1B10 ANP32B APOBEC3B ARNT2 ASPM ATG3 ATMIN AURKA CAB39 CBR3 CCNA2 CCNB2 CD24 CDC20 CDC25B CDCA3 CDCA4 CDCA8 CDH1 CEACAM5 CENPA
CENPF CKS2 CLTA CSE1L CSTF1 CTBP2 CYP1B1 DHRS2 DKK1 DLGAP5 DNAJB1 EIF6 FA2H FGFR2 FHL2 FOXO3 FZD7 GABRP GATA3 GLDC GPRC5A GPSM2 GPX2 H2AX HMGB2
HMOX1 HOXC6 HSPA1A HSPA8 HSPH1 IVNS1ABP KAZN KIF20A KIF23 KLF4 KLF5 KLK5 KLK6 KRT15 KRT17 LBR LXN MAFF MAL MBNL2 MELK MKI67 MMP7 MSMB NDC80
NEK2 NET1 NR2F6 NUSAP1 OLFM4 PCNA PIK3C2B PLK1 PPP3CA PRC1 PSMB7 PSMD11 PTTG1 PUF60 PUM1 RAE1 RARRES1 RBM15 S100A7 S100P SASH1 SCAND1 SERPINB5 SETX SFN
SLC16A3 SUV39H1 TBL1XR1 TFAP2C TIMM9 TIPARP TLE4 TOP2A TPD52L1 TPX2 TRIM29 TSPYL5 TTF1 TUBB4B TXLNA U2AF1 UBAP2 UBE2C UBE2S USP1 USP22 VGLL1 WDR82 ZNF217

Gene set: LJP006 BT20 24H-alvocidib-0.37
